Organism: Homo sapiens
Source: Enrichr library LINCS L1000 Chem Pert
Set type: genes differentially expressed after treatment with a drug or compound
Resource: https://clue.io/

Up-regulated or higher (29):
ACTG1 ADAM11 ADH5 AMACR APEH APEX1 ASRGL1 ATXN2L BAIAP2 BHLHE40 CDC40 CHRNG CTRB2 CYP2W1 DPT DRD2 DYNC2LI1 HDAC6 MVB12B PCLAF PPP1R7 PTMA SLC27A3 SNCA STK10
UBR7 ZNF821 ZNF83 ZSCAN5A

Down-regulated or lower (13):
ALDH6A1 APOOL ASGR2 CPNE6 DYRK2 EIF5A FN1 GAP43 MTCL1 NOP14-AS1 PDE4DIP RAB11FIP2 RAB31

Gene set: CPC017 MCF7 24H-zk 93426 hydrochloride-10.0
